Set: EMD
Species: Homo sapiens
Database: Harmonizome dataset LINCS L1000 CMAP CRISPR Knockout Consensus Signatures
Description: emerin. Emerin is a serine-rich nuclear membrane protein and a member of the nuclear lamina-associated protein family. It mediates membrane anchorage to the cytoskeleton. Dreifuss-Emery muscular dystrophy is an X-linked inherited degenerative myopathy resulting from mutation in the emerin gene. [provided by RefSeq, Jul 2008] (NCBI Entrez Gene Database, 2010)
Link: https://ncbi.nlm.nih.gov/gene/2010
Set type: gene perturbation
Association: gene-gene associations by differential expression of gene A following perturbation of gene B
Measurement: gene expression by L1000 assay

Increased expression (250):
KRT5, CXCL12, SFRP1, AK4, CSTA, S100A7, CA2, DSP, ADM, ANXA1, KRT6A, ID3, MARCKS, EIF5A, GPM6B, IFRD2, AQP3, DAXX, MAL, FXYD3, CLDN8, NEBL, PI3, FGFBP1, SPRR1B,
PDE4B, LTF, HSD11B2, CLTB, ANXA3, KRT6B, SNCA, FAM171A1, ARPP19, HEY1, CAMK2N1, MT1HL1, IL2RG, HSPD1, SELL, STXBP2, STAT3, SPARC, MT2A, CLDN10, MT1H, ACTA2, PADI2, GRB7, GYPC,
MSMO1, CNN2, KRT14, KRT13, SAT1, SERPINA1, SLC4A1, CDH1, SPRR3, ATP6V1H, PEG3, NRN1, HTRA1, FKBP5, BTG3, DHRS3, AOC1, SPRR1A, NTRK2, BAX, STOM, MT1G, CD59, PHLDA1, PLPBP,
MMP9, GJA1, IVNS1ABP, THBS1, GABRP, HACD3, CRABP1, ASH2L, RCN2, B4GALT4, ERAP2, DKK3, FAM162A, SKAP2, MEN1, RPL26L1, TFCP2L1, PCSK1N, GSTO1, UMOD, SLPI, GPI, TARBP1, PLGRKT, MMP12,
ALDOA, CAST, TFDP1, RGS1, TMED9, ADH5, RNF167, SERPINB5, PITX3, DNAJA3, CEBPD, TRIM29, PON2, SLC16A1, HIGD1A, EIF4EBP1, MOXD1, LCP1, SCNN1A, FABP7, S100A9, NME4, SPOCK2, AZIN1, VSNL1,
ME2, SPRED2, YIPF5, MT1F, MAT2B, GPR171, LEFTY1, BCL2A1, CEACAM1, SET, S100A2, CMPK1, DAZAP2, NUDT21, TREM1, TPM4, C7, CRABP2, CTSS, DSG3, FOXG1, RSL1D1, MAGT1, KLK10, PDIA3,
PMP2, IRF6, CDC42, EIF2S3, RGS4, CSGALNACT1, PTPRN2, DIRAS3, RPP40, MPO, OGFOD1, UGT2B28, ALCAM, NPHS2, SPINK5, KRT81, SIRT3, POLR2I, NDC1, AREG, COG7, CNTN1, GCA, GIMAP5, NPM1,
CRELD2, CRK, NOLC1, MUC5AC, PEBP1, ETFB, COX5A, TFRC, MMP8, LTBP1, GM2A, GART, ADAT1, ATP5MC3, DCTN4, NUP37, IL10RB, CCNA2, ATG5, FGF1, RFC5, MRPL19, IL1RN, IGFBP2, RAB11FIP1,
C5AR1, NOP16, PRMT1, NETO2, ETHE1, MT1X, DCTPP1, CA12, TOX, GNG5, ATOX1, FCGBP, DEFA4, GLTP, PRPH, EIF3K, ISG20, DLST, ROBO1, THBS2, LZTS3, RFC2, CARHSP1, CTDSPL, LRRN3,
ABHD5, HOMER1, MEIS2, WASHC4, C1QBP, ALDH5A1, CDCA4, MRPL17, MCL1, KLF5, FYB1, DPH5, TP53I3, CYB5B, KLF6, C1orf54, AP1S1, PRKCQ, COX4I1, NDUFA7, ASCL1, NLRP2, IPO7, ATP5PD, DNAJC6

Decreased expression (249):
PLAAT3 CHAC1 LGR5 SSBP2 CEBPA RTN2 GNA11 DCLK1 MAP7 TPSAB1 SPON2 FIS1 NOTCH2NLA STK26 SMAD7 PAN2 HSPB8 DDAH1 TXLNA AKAP8 ZBTB18 ADGRG2 RBPMS PHACTR2 NAV3
MTCL1 ATP1B1 MLPH AMIGO2 ADGRF5 LPCAT1 OSR2 CLU ASS1 WASL SKIC2 AMOTL2 EML3 PMP22 ACTA1 CNPY3 WDR19 CFH GATA6 PLA2G2A DEGS1 EFNB2 SLC29A1 SLC24A3 ARHGAP29
OGT KDM5D RGS5 PROCR AKR1C3 ACTC1 DPP4 AGR2 KLHL41 TSPAN12 CHI3L1 APOD IGFBP1 CKM GOLGA8A SLC4A2 CDK5RAP3 LTBP2 TENT5A TMPRSS4 DUSP5 FAM117A CLGN MGP NEAT1
TNNC2 CD55 ING3 RAMP1 ASNS IFI6 ACADVL CTSA KMT5B MIR22HG LGALS8 PTP4A3 LUC7L3 PTP4A2 LY6E MMP2 MET AGAP1 SYNE3 DPYSL2 PLCB3 DKFZP586I1420 TGM2 MBL2 EFR3A
EPS8 GET1 ERBB3 KANK2 RABEP2 ITGA7 EDRF1 GNG11 ADO PLK2 CLCN4 TTN PROM1 STK39 TRIO CDKN2A RSF1 MAGEB2 MRPS30 IGF2R GSTT1 RAB8A MYH3 CLEC3B NAA40
SMYD3 HMGN3 G0S2 CFD REG1A SLC38A1 SULT1C2 STK25 GPX3 ME1 SNRNP70 MAGED1 GRB14 KCNN2 BAD EIF4G3 UBR4 SCUBE2 DOCK9 RNF19B ARGLU1 INPP5A DGCR8 PDE4DIP ARID4B
CX3CR1 UPF3A RNASE1 NR0B1 CITED1 TBX3 KCNS3 KCTD14 LTBP4 GLA TPP2 RERE SPINK2 BTBD3 DMPK REG3A CHRDL1 CXCL5 AKAP8L HSPA1A KRT19 SIRT1 TCTA DES RPRD2
MTRR IRS1 SKP2 ABCB6 BAZ2B ADCY9 CST4 ZDHHC11 HMGCS1 CES1 SLC2A6 HAUS3 ANAPC2 DNMT1 CXCL1 APMAP PAXIP1 PLA1A QPCT ZZEF1 TFF3 ACSL1 MICAL1 CDK19 SAFB2
OTUD3 PRKAR1A ARID1A KLC1 TTC39A FKBP11 DDX39A PRKCZ NXF3 EPB41L2 CA3 PPFIA1 PFKM PBXIP1 PLXND1 REX1BD SUN1 FASN TTC28 TOP2B TRIM8 CCNL2 ZMIZ1 FAM193A ANKRD36
SMARCC2 TAX1BP3 U2AF2 PAEP KCNK3 LUM MIOS EPB41L3 RSRP1 BCHE TBC1D12 WWC3 SIDT2 KIAA0930 SH3BP4 SUCO TBL1X PNISR IL13RA2 CFTR SUGP2 USP48 MGLL LPAR2
